Gene set: CPC003 VCAP 24H-mycophenolate mofetil-10.0
Species: Homo sapiens
Database: Enrichr library LINCS L1000 Chem Pert
Set type: genes differentially expressed after treatment with a drug or compound
Resource: https://clue.io/

Up-regulated or higher (66):
- NRTN (neurturin)
- CCDC22 (CCC complex scaffolding subunit CCDC22)
- GAPDH (glyceraldehyde-3-phosphate dehydrogenase)
- DPM3 (dolichyl-phosphate mannosyltransferase subunit 3, regulatory)
- ANO10 (anoctamin 10)
- APOE (apolipoprotein E)
- ZBTB35 (zinc finger and BTB domain containing 35)
- EMX1 (empty spiracles homeobox 1)
- NRSN2 (neurensin 2)
- CGGBP1 (CGG triplet repeat binding protein 1)
- ARTN (artemin)
- SDHB (succinate dehydrogenase complex iron sulfur subunit B)
- KRT10 (keratin 10)
- CRTC3 (CREB regulated transcription coactivator 3)
- ZNF821 (zinc finger protein 821)
- CBLL1 (Cbl proto-oncogene like 1)
- CTBP2 (C-terminal binding protein 2)
- ATP2A3 (ATPase sarcoplasmic/endoplasmic reticulum Ca2+ transporting 3)
- BMP3 (bone morphogenetic protein 3)
- RASGRF1 (Ras protein specific guanine nucleotide releasing factor 1)
- ALDH18A1 (aldehyde dehydrogenase 18 family member A1)
- ASCL1 (achaete-scute family bHLH transcription factor 1)
- NRF1 (nuclear respiratory factor 1)
- ERBB3 (erb-b2 receptor tyrosine kinase 3)
- DAPK2 (death associated protein kinase 2)
- KRT84 (keratin 84)
- H2BC8 (H2B clustered histone 8)
- EIF1AX (eukaryotic translation initiation factor 1A X-linked)
- EIF4A1 (eukaryotic translation initiation factor 4A1)
- ZNF395 (zinc finger protein 395)
- ABR (ABR activator of RhoGEF and GTPase)
- ALDH7A1 (aldehyde dehydrogenase 7 family member A1)
- BLK (BLK proto-oncogene, Src family tyrosine kinase)
- FPGS (folylpolyglutamate synthase)
- ADM (adrenomedullin)
- LYRM1 (LYR motif containing 1)
- MCF2L (MCF.2 cell line derived transforming sequence like)
- IDH2 (isocitrate dehydrogenase (NADP(+)) 2)
- BHMT (betaine--homocysteine S-methyltransferase)
- RENBP (renin binding protein)
- BMP1 (bone morphogenetic protein 1)
- CSTF2 (cleavage stimulation factor subunit 2)
- HTR5A (5-hydroxytryptamine receptor 5A)
- C6orf62 (chromosome 6 open reading frame 62)
- CALCRL (calcitonin receptor like receptor)
- ZNF83 (zinc finger protein 83)
- LAIR1 (leukocyte associated immunoglobulin like receptor 1)
- ATP5ME (ATP synthase membrane subunit e)
- LRRFIP2 (LRR binding FLII interacting protein 2)
- B3GNT3 (UDP-GlcNAc:betaGal beta-1,3-N-acetylglucosaminyltransferase 3)
- ENSA (endosulfine alpha)
- KAZN (kazrin, periplakin interacting protein)
- CAPN10 (calpain 10)
- CDK13 (cyclin dependent kinase 13)
- ADRA2A (adrenoceptor alpha 2A)
- FBXO11 (F-box protein 11)
- BMP7 (bone morphogenetic protein 7)
- APBB2 (amyloid beta precursor protein binding family B member 2)
- ZNF862 (zinc finger protein 862)
- PPP1R17 (protein phosphatase 1 regulatory subunit 17)
- KCNH4 (potassium voltage-gated channel subfamily H member 4)
- ABCB6 (ATP binding cassette subfamily B member 6 (LAN blood group))
- HHEX (hematopoietically expressed homeobox)
- CRY2 (cryptochrome circadian regulator 2)
- PKIG (cAMP-dependent protein kinase inhibitor gamma)
- OCM2 (oncomodulin 2)

Down-regulated or lower (70):
ODR4 TENT4A CACNA1I ZNF10 AKR1C1 TNIP1 DKK3 HMBS BATF URI1 YTHDF1 GATA3 ATP5PF STAT5B HTATSF1 MRPL19 DYNC2H1 SMNDC1 ANKRD10 BGN ANKRA2 XPNPEP1 CABIN1 WNT7A FASTKD5
EMC7 BZW1 GH1 ANGPT2 PPP2R5D CFLAR CNIH1 WSB2 DAXX CAND1 OLFM1 TAFAZZIN DPP6 PRKACA ABL1 CFAP45 HIC2 HTR3A CACYBP MSH6 KDELR2 ANKRD36BP2 DEFB1 CD24 THAP11
DHRS9 IGSF3 ATP5MJ COL5A1 CHST3 ARHGEF2 WNT6 NPM1 DSG2 PKLR REEP4 BMP8A NAXD ADSL KIAA0509 EI24 P4HA2 KCNJ12 CDC42BPA ISYNA1
